Gene set: CPC007 HT29 24H-vorinostat-10.0
Species: Homo sapiens
Database: Enrichr library LINCS L1000 Chem Pert
Set type: genes differentially expressed after treatment with a drug or compound
Resource: https://clue.io/

Up-regulated or higher (286):
GNL3L, IDH2, TJP1, DDX52, MBNL2, ZKSCAN4, AGPAT3, IFT81, ATP6V0E1, AVEN, SPAG7, GAL, AP1S1, HSP90AA1, AGPAT4, ZNF862, HOXC5, GUCY1B2, EDA, SLCO5A1, PLPBP, CD2BP2, DTX2, CDO1, ATAD2,
CTAGE11P, CCHCR1, TRIM2, EIF3A, DPT, ETV5, CBLL1, APBA1, ALDH18A1, ZNF821, FAM182B, FBXO24, KATNA1, ARHGAP11A, MAP3K4, H2AX, AKAP1, ARHGAP28, ABCD1, EDNRA, ABCC8, ZNF593, AZGP1, SMG7-AS1, XK,
CTNNA1, CLU, C11orf71, C9ORF38, NSG2, PTPN12, GGA1, COL18A1, CD40, POP4, CEBPD, HOXD3, BHMT2, NUBP2, CALM1, DDX27, FAM174C, CACNA1F, NOTCH1, ZNF91, ADAM20, ARHGDIA, ANK1, ERG28, CRH,
COL1A1, AOC3, ARHGEF18, CCR1, CASP1, ZNF586, KYAT3, ODR4, ATXN2L, CASQ2, GNAI2, MIA2, KIT, GK, SNCA, RMC1, DPM2, DCAF6, FN1, ABCC3, BIRC2, ARHGEF2, STK10, ZC3H7B, ATP13A1,
PLS1, GTF2H3, ASCC3, RTCB, FZR1, GOLGB1, FZD9, DKFZP434A062, HAB1, GRM1, ADAMTS7, CHRNA2, ACAT2, ING2, VCAM1, CCND2, KIAA0753, ANKRA2, BABAM2, ATP6V0A1, LMO4, CYP39A1, FAM120A, SDHAF3, HIGD1B,
CEP85, FBXL6, LST1, APIP, CLEC16A, ANXA2P2, BRCA2, FSHB, ALCAM, DLGAP2, DKK3, PPIG, IFT122, P4HA2, IPO7, ALDH7A1, PPP1R3D, DST, LDB1, GNAI3, TEDC2, ARF4, FBXL14, ANKMY1, CXCL5,
DOC2A, ANKMY2, GHR, DCAF11, POGLUT2, HFE, FAS, PKP3, APOE, GP6, ACVR2B, PMM2, DHRS12, GUCY1B1, PCM1, DR1, ACTR1A, DNMT3L, TAF9B, ACRV1, CSNK1G2, DMTN, PRCP, ADCYAP1, CFI,
PARD3, ELK1, HNRNPL, COPE, ERBB3, FOXN3, COCH, CCDC144A, EPN2, ETV2, TCP10L3, CFH, CRISP1, CAPN10, CACNA1D, ANGPTL2, COPS7B, GTPBP8, CHRD, BCL7C, PTGES, EPHA3, COPS8, GADD45A, BBX,
CAPN9, GNA15, FOXO4, IL17RC, CLEC4A, LMF2, CYP2E1, AKR1C2, CCNA2, STN1, APBB2, KCTD13, CD7, ABLIM1, CCNA1, FAM53C, FLNA, CCDC177, RETREG2, CDC20, FLT4, GOLGA1, KLHL26, CD3E, CPNE6,
GNAS, ZNF83, GADD45B, BTF3P11, ACTN1, NOL3, IKBKB, EI24, HLA-F-AS1, PACSIN3, IDH3B, TADA3, DUSP1, BEST2, COLGALT2, CDKN2A, HMOX2, FAM168B, ENSA, EMG1, AKAP10, ACAA2, RASGRF1, CCKBR, AVP,
CACYBP, JAG2, IGFBP1, CS, ALDOB, AOX1, ALAS1, MAPKAPK5, RELB, TBXA2R, CDC5L, HMGXB4, DECR2, BIN3, CA6, ITFG1, HSPH1, BAX, CUL4B, KCNH6, C3orf36, GALR2, BASP1, CCDC59, ACOX1,
CEP68, COPA, CCT8, AHCYL2, PCDH1, HK2, CELSR3, ADORA2B, PPBP, TCP11L1, RIPOR1

Down-regulated or lower (287):
DIRAS3, CSNK1G1, FBXO42, CD47, DMAC2L, VCAN, FBN1, EPS8L2, CLPTM1, CR2, MYBL2, APEH, PCM1, NIPSNAP2, CDHR1, DPP6, BCL2L10, CBS, CEP57, CLEC1B, CMKLR1, CYP4A11, HINT1, C7, HR44,
FERMT2, CTRL, AIP, CROCC, ARHGEF38, GDF5, C8A, PUM2, EPHA3, DCAF8, ELK4, ENAH, DSP, MVB12B, VPS72, BRF2, GLRX3, EIF2B1, DAXX, TMEM242, TUBB6, EHMT1, CHRNA3, ILF3, HNRNPH3,
KIF5B, HAVCR1, BMP1, TCERG1, CAP2, CNOT7, DEGS1, CCL18, GAPDH, SH3BP5, GM2A, ASGR1, GATA3, TMEM50A, ACTR2, ARHGEF4, DHRS9, CDHR5, AMD1, CABIN1, DCLK2, HS6ST1, DIPK2B, MYL9, ARMC9,
RAC2, SNU13, ABHD2, TMCO1, SOX11, ADCY1, ATP6V1D, EXOSC4, FOXA2, ABCG1, EXOSC2, ADGRE3, URI1, EFCAB14, COA1, GRIN1, CDKN1A, MSH6, TCF3, CDX1, CSPG5, CRIM1, NMT1, DGKA, FDFT1,
C1orf159, EDA, CLXN, ACTR5, WNT6, DSCC1, DDX3X, NPRL3, CDK5RAP3, AUH, FOXD2, DUSP4, HFE, ATRX, RAI14, MYO1F, CD209, PLCB3, DDIT4, ADGRB1, IL1A, HILPDA, JPT2, GLUD2, ATP2A3,
TSPAN4, AMH, INTS15, IHH, TSPAN3, ABHD17A, GHITM, HRC, DHTKD1, ARL6IP4, ZDHHC6, ANKLE2, FBXO11, COBLL1, STAT5B, NPRL2, HMGCS1, ARID5B, RFX5, CLINT1, GGA2, ASMT, CFLAR, CYLD, BLCAP,
NR3C1, CDC123, EXTL3, ADAM28, ALDOA, ATXN3, PGGT1B, NRIP1, FGFR2, BRAF, BBIP1, ADH1A, FBLN2, FASLG, FXYD7, DLGAP4, DTNA, DHPS, TMEM109, SHB, ARID4A, FTSJ1, CD44, AIF1, DBH,
CYB561, AKR7A3, KIF14, GPATCH1, ATP4B, CDC14A, GATA1, DMD, CD6, CBX3, CUL9, NUDT21, CHD3, CLCNKB, FLNB, GGCX, CAMK2G, GAP43, AGFG2, ANKRD36BP2, AXIN1, HMG20B, BLK, CLIC3, CALY,
OR7C1, GPR161, CDKN1C, RBM6, EBP, SMAD3, RIDA, AURKA, UBE3C, NAV2, NUP133, BEX4, TNIP1, EDIL3, RBM48, DIP2C, H3C8, HIF1AN, SMNDC1, AGER, KDELR2, AVPI1, CLSPN, CSH1, DPF2,
FKBP1A, MNAT1, CRYZ, ARHGAP25, KHDC4, DPYSL4, UBE2L6, HSD17B11, IFNA2, CPSF1, AKR1C1, HAUS5, FEV, OR2W1, FPGT, PSMD10, GBP1, BAHD1, GART, DDOST, CACNG2, CABP5, FOXO1, ADAM5, GUF1,
CDC16, DDR1, ARHGAP26, ACVR1B, HLA-DRB4, CASK, CCL5, CDV3, GAS2, ACTN4, NOS3, GABRA4, EPO, GOLIM4, FLI1, HGFAC, GFPT1, CDC42EP2, CHL1, ADRB3, ALMS1, TM2D3, BET1, PRR15L, CHRNA4,
SLF2, H3C12, ALX3, CLCA1, LPGAT1, SPTAN1, NIPSNAP1, TRAPPC6A, MRPL19, APOBEC3G, SLC25A46, ASIC2
